Organism: Rattus norvegicus
Source: Enrichr library Drug Perturbations from GEO
Set type: genes differentially expressed after treatment with a drug or compound
Resource: http://www.ncbi.nlm.nih.gov/geo/

Up-regulated or higher (348):
Fcer1g, Sdcbp, Ctss, RT1-Da, Qdpr, Dek, Srsf5, Flot1, Uqcrfs1, Cxxc5, Apc2, Idh3a, Arpc4, Chmp2a, Lyz2, Wasf1, Slc25a4, Lsm14a, Fbxo3, Psmc5, Dhrs1, Prnp, Rabggtb, Mgp, Npm1,
Ccni, Rnd2, Timm23, Stx1b, Sparc, Sat1, Rtf2, Erh, Sec11c, Pip4p1, Nme2, Ccndbp1, Skp1, Cd63, Commd3, Sod1, Gpm6b, Hmgb3, Hnrnpd, Actg1, H3f3b, Itprid2, Apoe, Dync1li2, Ccdc47,
Ptgds, Elovl4, Ifitm3, Rpl5, Nub1, Inpp5f, Clstn1, Grina, Rpl36a, mt-Cytb, Phgdh, Ubqln4, Cfl1, Ybx1, Ndfip1, Tpi1, Vtn, Elob, Gnai1, Ppt1, Ipo9, Ip6k1, Rpsa, Psap, Vsnl1,
Cox6c, Suclg1, Ets2, Trim35, Pals2, Ndufs7, Tmbim4, Fabp7, Fbxw11, Slc25a11, Tecr, Uqcrb, Ctsd, Ndrg2, Rpl31, Dtx3, Dlst, Atp6v1b2, Tmem176b, Psmb7, Ckb, RT1-T24-3, Eno1, Septin4, Rps8,
Atp1b2, Rai1, Myl6, Pkm, Pik3r1, LOC102556004, LOC100363838, Atp2b3, Fn3krp, Rplp1, S100b, Ywhaz, Sema6d, Mlc1, Coxfa4, Cdh22, Cnbp, H2az1, Zbtb18, Gnl3l, Clu, Cadm3, Ttyh1, Fth1, Aurkaip1,
Atg4c, Vim, Tubb2a, Rnaset2, Cbln1, Pfkp, Fh, Hp1bp3, Atf4, Aldoa, Rab18, Gsn, Dars1, Gstp1, Pxn, Tst, Ilf3, Plaat3, Atp5pd, Mt2, Mtarc2, Fat2, Plekhb1, Tppp, Clstn3,
Cdh15, Adh5, Cisd1, Slc49a4, Amer2, Fus, Kifbp, Reln, Ndufb11, Lamp2, Cadps2, Slc27a1, LOC100912446, Slc12a5, Cd81, Mrpl27, Rps23, Glul, Prdx5, Golm2, Cntn6, Hexb, Pcp2, Eid1, Micos10,
Cend1, Atp1a3, Grin2c, Klc1, Pdk2, Stmn1, Sncg, Wdr77, Txndc15, Aldoc, Atp5pf, Rhoa, Dync1i2, Rps9, Hmgn1, Npc2, Chchd10, Rchy1, Itm2c, Psmb2, Gsta4, Stub1, Terf2ip, mt-Nd2, Zwint,
Cct4, Actb, Rnf14, Cep19, Sema3g, Tmem132a, Ilf2, Ftl1, Ap2m1, Vdac2, Atp5f1b, S100a13, Pfdn6, Cd74, Gpr37l1, Ldhb, Dhx30, Clta, Gsta1, Eid2, S100a16, Cndp2, Tacc2, Rpl11, Atp5mc2,
U2af1, Pea15, Got1, Chmp1a, Septin2, Rps24, Atp6v0c, Gja1, Mrpl28, Gpr162, Ndufa1, Igfbp2, Gstm5, Mgst1, Jup, Sptan1, LOC678880, C4a, Tmem41a, Dazap2, Macroh2a1, Ilk, Bag5, Rps3a, Rps29,
Fam107a, Rpl15, Calb2, Bnip3, Ech1, Mrfap1, Ctnna1, Nnat, Tubb2b, Rps27a, Abca7, Phc2, Park7, Nqo1, Wdr1, Ddost, Akap7, Zfp330, Ppp1r21, Psmb1, Tubb5, Grn, Hspd1, Eif5, C3,
Tomm70, Rpl41, Tceal3, Khdc4, Inpp5j, Tmem62, Gabarapl1, Slc6a20a, Polr3d, Chga, Pagr1, Csrp1, LOC100362049, Gstm1, Prr13, Gas7, Rps3, Auh, Hmgb1-ps33, Gfap, Ctsa, Rpl35, Itih3, Upf2, Canx,
B2m, Mrpl54, Slc39a1, Trim28, Psma2, Tubb4a, Syp, Stxbp1, Mtch1, Oaz1, P4hb, Rpl19, Sdha, Tf, Dnm1, Rab28, Cox8a, Pam16, Shfl, Prdx1, Pcdhga1, Selenot, Plxnb2, Lmo2, Sdhd,
C10h17orf58, Bhlhe41, mt-Co1, Timm17a, Sdhb, Kdelr1, Cipc, Gpi, Pik3r3, LOC100912086, Tmsb4x, Tcf4, C1qbp, Scn1b, Rpl23, Phax, Vdac3, Rack1, Als2, Psmd7, Rpl8, Nxf1, Rnf112

Down-regulated or lower (252):
Washc2c, Tbpl1, Actr6, Appl2, Snhg11, Clasp2, Stmn3, Tob1, Nomo1, mt-Nd1, Tusc3, Trmt112, LOC103694174, Fbxo9, Hectd4, Dhx16, Sugp2, Pgm2l1, Pcmtd2, Gdf10, Gabra1, Pebp1, Zcchc18, Nedd8, Elmod1,
Eomes, Egr1, Kdm3b, Atp5pb, Coa3, Cmtr1, Cited2, Tspan7, Ifi27, Mt3, Nrn1, Slc38a2, Btbd3, Ca8, Ptprd, Bex2, C17h6orf62-ps1, Rpl27, Dbndd2, Slc25a25, Nptn, Acsl3, Dnajc6, Srrm2, Cracd,
Xpnpep1, Eif2ak3, HBA1, Elavl3, Snap25, Sorl1, Slc7a8, Ubr1, Scn1a, Tagln3, Ubc, Nap1l5, Rpl30, Cyfip2, Camta1, Rab6a, Gabra6, Ppp1cc, Skil, Sphkap, HIAT1, Eif2s3y, Peg3, Cd47, Per1,
Ptges3, Bcl6, Fam135a, Mobp, Ptprz1, Plk5, mt-Nd3, Cldn11, Mog, Pkib, Hivep2, Ccnl2, Pcp4, Mllt11, Pcbp2, Zfp110, Rpl21, Atp6v1f, Sec61g, Gpm6a, Nr4a1, Cdc50a, Dnajb9, Mbp, Chn2,
Rab11fip4, Ifitm10, Dusp1, Clk1, Tmem41b, Itm2b, mt-Co2, Dmxl2, Ccng2, Omg, Ifrd2, Smarca2, Olfm3, Nefl, LOC100912222, Mta2, Klhl9, Ubb, Rpl6, Uqcrc2, Eef1a1, Map1b, Mtus1, Ptprr, Ube2e3,
Napa, Cycs, Tfdp1, Ttr, Slc4a10, Fam171b, Etv1, Hmgcs1, Ube2r2, Zdhhc8, Pnrc1, Gsto1, Gpr158, Tpt1, Grid2, Dnajc12, Snrpn, Kif5a, Scg5, Cmpk1, Fstl5, Atp5mg, Cav2, Slc1a3, Rpl10a,
Atxn10, Uba52, Ttc3, Celf4, Cyb5a, Gng13, Thy1, Ube2d2, Rps19, Dipk2a, Plcxd3, Calb1, Ednrb, Tsc22d3, Sumo1, Plekhf1, Slc4a4, Usp33, Ppp1cb, Adgrb3, Idh3g, Ndufa2, Irf2bp2, Apoo, Aco2,
Trappc2, Cdo1, Acly, Prpf39, Epb41l3, Itpr1, Tra2b, Lancl1, Ywhag, Zfr, Calm2, Ina, Ranbp6, Gnas, Hspa8, Rps7, Rps26, Slc25a5, Plp1, Btg1, Fos, Oxr1, Tmem59l, Snrnp27, Rpl13a,
Chgb, Nadk2, Nabp2, Fbxl5, Snrpb, Uqcrc1, Rpl23a, Sumo2, Serinc1, Ndrg4, Wasl, Zfp385b, Matr3, Cox7b, Ndfip2, Olig1, Pgk1, Gria2, Nr4a3, Hbb-b1, Ywhae, Msmo1, Neurod1, Unc13c, Hbb-bt,
Tcp11l2, Inpp4a, Esd, Nbea, Micu3, Ddx5, Tspyl4, Nptx1, Uqcr10, Rgs7, Cyp51, Trpc3, Rnf122, Septin8, Rpl32, Ywhaq, Eif5a, Lrrc58, Nr4a2, Laptm4b, Rps17, Ypel4, Eif4g2, Rps21, Alcam,
Rapgef4, Cd9

Gene set: acrylamide 6579 rat GSE29004 sample 3131
Study: GSE29004
